Organism: Homo sapiens
Source: Enrichr library LINCS L1000 Chem Pert
Set type: genes differentially expressed after treatment with a drug or compound
Resource: https://clue.io/

Up-regulated or higher (14):
ATG12, ATN1, C2, CPS1, CTRB2, IL16, IL6ST, JMJD6, KAT7, KAZN, KHDRBS3, MAP3K12, OPLAH, PRY

Down-regulated or lower (18):
- AGPAT2 (1-acylglycerol-3-phosphate O-acyltransferase 2)
- ATP5MJ (ATP synthase membrane subunit j)
- BEX4 (brain expressed X-linked 4)
- CMAS (cytidine monophosphate N-acetylneuraminic acid synthetase)
- COCH (cochlin)
- FAM120A (family with sequence similarity 120 member A)
- INPP5D (inositol polyphosphate-5-phosphatase D)
- ITGB4 (integrin subunit beta 4)
- ITGB5 (integrin subunit beta 5)
- KIF18B (kinesin family member 18B)
- LHFPL6 (LHFPL tetraspan subfamily member 6)
- NEU2 (neuraminidase 2)
- PLXNA1 (plexin A1)
- PRDM5 (PR/SET domain 5)
- PRKCI (protein kinase C iota)
- RFPL2 (ret finger protein like 2)
- RNASEH2A (ribonuclease H2 subunit A)
- SEC22B (SEC22 homolog B, vesicle trafficking protein)

Gene set: CPC016 A375 6H-yohimbine hydrochloride-10.0
